CPC006 AGS 6H-wortmannin-10.0
Homo sapiens, Enrichr library LINCS L1000 Chem Pert

Set type: genes differentially expressed after treatment with a drug or compound
Resource: https://clue.io/

Up-regulated or higher (85):
ADCY9 ADH5 ADRA2B AGK AGL AP1S1 ARID4B ATF2 BNC2 BRD2 C2CD5 CA14 CALU CAPN10 CBLL1 CCNA2 CCNC CCT6A CDHR1 CDO1 CEP76 CLEC4A COMMD4 CRH CTSL
CYP2E1 DCAF11 DCTD DPM3 DPT DUSP22 DYNC1LI2 EBP EDA EPHA3 ERG ERG28 FAM184A FAXDC2 FOSL2 FUBP1 FZD1 GABRP GNL3L GPER1 GREM1 HIGD1B HIGD2A HS3ST3A1 HUS1
IFNAR1 IGF1R JAG2 KAT7 KDM4A KHDRBS3 KRIT1 LAG3 LINC00472 MRPL24 MSX1 MYLK MYO10 NFIL3 NOTCH1 NPAS1 NPAS2 PKP3 PLCE1 PLP2 PROS1 PRY PTBP2 PTK2B RABL6
RELB RTCB RTN3 SPACA9 SPAG7 TAF1D TANK WASHC3 WSB1 XK

Down-regulated or lower (70):
ABHD2, ADRB1, ALDOA, ANKEF1, APOBEC1, ARHGAP25, ARNT, ATRAID, AVEN, CAPRIN1, CASP2, CCL18, CCND3, CDC14B, CDC40, CFLAR, CLIC3, CMA1, COBLL1, COPZ2, CPOX, CRYZL1, DICER1, DPP6, EED,
EIF4E2, ENPP1, FAM149B1, FGF2, FKBP4, FLNB, FN3K, FTCD, G3BP1, GABPB1, GABRE, GART, GDI2, GMFB, GNAL, HK3, HLA-DMA, HLA-DPA1, HTRA1, IGFBP1, IGFBP2, LINC01565, LPGAT1, MAPKAPK5, MMP1,
MTCL1, NCK2, NPEPL1, NRIP1, PCLAF, PDIA6, PIMREG, PKLR, RAB11FIP2, REEP4, RFX5, RPL18, RXYLT1, SH3BP5, SOX11, TCERG1, TNIP1, VCAN, WNT7A, WSB2
